# HDAC5 (DataSet_03_115)

Organism: Homo sapiens
Source: KnockTF
Method: differential expression after knockdown or knockout of a transcription factor or cofactor; direction is not given

Most changed genes, in the source's order (500):
SAMD9, AGR3, IFI44L, IFI44, CMPK2, BST2, FGF13, HMCN1, CRISP3, IFIT3, HERC5, SCUBE2, IFI27, PSMB8, ABCA12, CCDC83, IFIT1, DDX60, SYBU, PSMB9, CALCR, OAS2, NTN4, ERRFI1, COL3A1,
RLN2, UBE2E2, SHFL, UBE2L6, ELAPOR1, DSCR8, CAV1, NMI, SLITRK6, ARNT2, CEACAM6, AKR1C3, IFIT2, COL5A2, MACC1, KRT6A, OAS1, TRIM16, GALNT7, FHL1, CSGALNACT1, TIMP2, XAF1, PLCB4, PARP12,
C14orf132, GRB14, IFITM1, AGR2, FAT1, FAS, MUCL1, TRANK1, LAMP3, BAX, SLC2A10, TRIM22, BLNK, PCDH8, SH3BGRL, USP18, TAP1, ANXA1, ITM2A, SP110, SOX9, LGALS3BP, CSTA, MAP4K3, SULF1,
VAV3, KLF4, TFF3, H2BC4, BATF2, STAT1, GRHL3, UBE2M, S100P, ATP8B2, MUC1, TMEM87B, WIPI1, BMP5, UGDH, COBL, RIGI, ERC2, COL4A5, PARP9, HS3ST3A1, NFKBIZ, CTHRC1, RBM43, CDH18,
CEACAM5, TYRP1, PXDN, ZXDA, RAP2C, ASCL1, ISG15, CPE, DTX3L, PAPSS2, TAP2, MEIS2, COL4A6, ATP6V0A4, IFIH1, CDCA7L, PRRG1, C6orf141, LOXL1, IFT70B, GBP3, DLST, ARRDC4, COL12A1, IFIT5,
STT3A, HLA-A, PHF2P1, THOC6, ASB9, PKIB, MVP, OAS3, ARMCX2, HLA-C, DDX60L, HLA-B, CLSTN2, TRIM21, PHOSPHO2, PYGL, CTSC, SGMS1, TPK1, ZNF516, SLC39A7, ZMAT1, HERC6, DUOXA2, ZNF624,
MAN2B2, ADORA2B, SAXO6, NMU, BCAS3, SAMHD1, CCL5, EDEM3, NELL2, TMPRSS4, B3GALNT1, S100A16, SASH1, AP1S1, RSAD2, SLIT2, GLCE, NUCB2, EIF4EBP1, PRICKLE2, UBE2T, CASP7, ZNF623, HLA-DMB, CTSO,
CALB2, SH3BGRL2, BNIP3L, FZD6, HOMER1, VTCN1, SIDT1, GMFG, LYSMD3, CYFIP2, KIF3A, PCDHB16, NR1D2, RNF166, ZNF222, APOD, S100A14, CLK1, TM4SF1, DPYD, CA2, RIN2, MATN3, RFX7, DCP1B,
FAR1, SETBP1, SMAD1, COXFA4L3, ZNFX1, GPR87, ZCCHC24, RIT1, PCDHB14, UBE2QL1, PLSCR1, SLC16A14, GFRA1, AMIGO2, NRIP1, PKD2, WASF1, MX1, FILIP1L, ELOVL7, CHUK, PHGDH, IGF1R, PRSS16, IRF2,
LOC257396, PPIL4, IRF7, NBPF4, UPK3A, UBLCP1, SP100, APOL3, SDCBP, SLC12A5, TAF1D, ID2, PLEKHA7, OASL, LYN, RAB30, TFF1, FBXL9P, PCP4, SOX2, SUSD3, CAPN2, CD36, ARL13B, NINL,
SERTAD3, ZNF646, RTP4, MFSD6, SERPINA1, HMGN5, H4C8, PEX12, TXNDC16, RBM4, PAFAH2, VAT1L, GNB4, ATF4, TNFRSF21, SNRNP40, IKBIP, CBLL1, PARP14, WFDC10B, EAF1, SYCP2, LONRF3, MARCKS, SLC3A2,
SLC7A11, NR4A2, BATF, TP53INP2, MYO16, OTUD6B, DYNLRB2, ZSWIM5, FOLR1, ZNF879, RPL27A, ADRA2A, NOS2, DISP2, TNFRSF8, EIF6, ZNRF3, MX2, ARRDC3, NUDT13, TMEM123, ZNF227, CD59, ST6GALNAC2, TM7SF3,
FLYWCH2, UGT2B15, ALOX12B, GZMH, RDX, MEIS1, MITD1, ANKRD46, MAP2, GNL3L, SGPP1, EIF2AK2, ARL15, PCGF5, CAPN8, PLEKHF2, RNF149, FKBP10, FAM193A, ZNF182, PCDH10, B3GNT9, MOV10, KCNE4, MAT2A,
GPR143, RND3, CPVL, H2BC21, LPCAT1, COL9A3, CYP1B1, CCL7, EML1, CTBS, SLPI, IL34, PLPPR5, PICK1, FKBP6, OPTN, FEM1C, AHR, SCIN, SNAPC2, FAM184B, TRAPPC6B, RPS6KC1, RET, LRRC47,
EGR3, MICB, SLC1A1, ZNF600, CFAP44, GCHFR, UBE2C, DZIP3, PSENEN, DSG2, TGIF2, DUSP6, LENG8, TNFSF10, FPGT, POLI, EXOSC5, PLS1, SLC6A3, PKIA, APPL2, GPRIN3, UBE2E3, FBXO27, DNAJB2,
SOD2, CTSH, CYP4B1, PDP1, SSC5D, VANGL1, SLC35A5, PTGR2, HDX, ZNF708, ITGA6, RSPH1, RASAL3, HAUS3, MRPL11, PITPNB, MRPL54, TRIM38, ETAA1, SIX6, BTNL8, RRP9, NDUFA5, NEU4, GPCPD1,
SLC9A7, OTUD3, LCN1, SRFBP1, SLURP1, ZNF484, LAMP2, EPRS1, ZNF251, GPNMB, NR2F2, SPP2, RLF, CIMIP1, TTC14, PRLH, APOL1, NHLH1, PRDM8, FAAP24, PI4KA, MTA1, PIAS3, LSM2, IFI6,
KAT2B, ADRA2B, COXFA4L2, ACTL6A, PHF12, SYN3, TMEM69, HINT3, PPM1B, PDE1B, FBXL5, DNASE1L2, C1orf226, TNNI1, INTS6L, BCAS1, FAM161B, KLK11, SPESP1, KLF10, VAV1, CDKN1A, SEC24D, SLC19A4P, TCF15,
ZNF23, ETFRF1, PIBF1, ZNF117, CLSTN1, POM121, HCFC2, CELSR2, ATP8B1, SUCNR1, ARFGAP3, CDK6, GFPT2, APOC1, TIMM50, TDRD7, CRYBB2, EFEMP1, SNAP25, SS18L1, ATP2B1, FNBP1L, SIGLEC15, DSP, ZFYVE26,
C21orf91, TMCO1, FBXO38, THAP9, RAMP3, GAL, TOMM40, TCEAL8, EVL, ASPDH, BSN, CBS, NDP, LXN, OSGEP, C1QTNF6, NR2C2AP, ATXN7L2, PSAT1, RNF181, TLR2, PCSK2, KCNJ8, CST8, PLEKHH2
